# EBF3 OE SKNSH HUMAN GSE90682 RNASEQ UP

Organism: Homo sapiens
Source: ChEA3 benchmark signatures
Content: genes that go up after a single transcription factor is knocked out, knocked down or overexpressed (GEO study)

Genes (324):
MAZ RGS4 RPS6KA2 PPP2R1A AGRN CHPF PPP1R16B PGK1 PODXL2 MT-ATP8 SLC25A6 CSRP1 GNG4 LOC102724560 SEPTIN5 CBS MAPK8IP2 PYCR1 BEGAIN PRRC2C ATP1B1 IGF2 PHOX2B DDC PABPC4
RBMS3 SRC THBS3 PEA15 SCUBE3 IDH2 DCHS1 P4HB CPXM1 EPRS1 NPDC1 NEK7 SEPTIN11 PSG5 MAGED1 ATP1A3 SLC38A10 RALGDS SLC4A2 PTX3 LGALS3BP LIMCH1 NPIPB5 IGF2R ENAH
SPTAN1 NFE2L1 ANKRD1 GNAS DCX TOMM20 LONP1 SOX4 LAMA5 UCHL1 CCN2 ADAMTS1 HSPA5 NCS1 SLC22A5 VEGFB FKBP4 TFAP2B CALM3 CCNI SLC7A5 MTRNR2L8 SYNE2 KCNQ2 SUPT5H
SHC1 HOOK1 TMEM132A ANKRD13B ARHGDIA CALM2 PHOX2A FOXO3 ICA1 GNB2 ARF1 IGSF3 MTRNR2L12 METAP1 CYB561 NISCH FN1 GRK3 THBS1 MTRNR2L1 ANGPTL4 CHGA FBN1 DOK4 NUP210
DPYSL2 KLC1 NOC2L COL1A1 DPYSL5 CRMP1 DLK1 KIF5C NCSTN RSF1 MT-ND2 SMG5 DCAF7 ALDOA PHGDH AP3D1 TUBB2B MAP6 MACROH2A1 CHD7 NEFM GSE1 TUBB3 ELAVL4 SIX3
PARP1 RGS5 TTC3 PLAT ORAI2 SLC25A29 NSG2 KCNH2 ILF3 NREP STRN4 MT-CYB TCF7L2 MEIS2 NRXN2 SYT11 TUBA1A ANKRD11 SLIT3 MT-ND1 EEF1A2 ADAM12 MARCKSL1 EEF2 L1CAM
UNC5A BGN KIF21A GRN MAGED2 FBN2 NNAT COPA CDH11 ADGRB2 H3-3A GALNT2 SEZ6L2 NACAD STMN1 ENG FADS2 NCAM1 PCBP4 LENG8 DBNL ERLN AP3B2 ATCAY USP5
PDZD4 AKR1B1 MXRA7 SMARCA4 MTRNR2L6 EML5 ABCA3 CHGB QSOX1 COL8A1 KCTD20 MYBL2 IRS2 FAM222A HYOU1 GLIPR1 MTRNR2L10 USP11 CHRNA3 MT-CO2 CADM1 PLEKHA6 MAP1B WDR6 UACA
NBPF15 ACAP3 HAND2 INTS1 MARCHF11 STRA6 ITGB5 NEFL CALR ACADVL NES PTPRN TBC1D16 UBA1 CACNA2D1 GATA3 TSC2 SH3PXD2A GPS1 LOX CKB MPZL1 KIF1A MT-ND3 SCAMP5
TAGLN DBN1 POLR2J3 MYH10 CACNA2D2 SPTBN2 TMOD1 STMN2 MT-ND6 MEX3A STMN3 STXBP1 LTBP3 SMC1A GLCCI1 ICAM1 RET CERS2 SPTBN1 UBC CXCL10 CDK5RAP3 COLEC11 PDLIM5 GARS1
SLC6A2 TXNIP PLCXD3 ZNF704 IGFBP4 CYGB HSPG2 IDS YWHAB GATA2 EIF3C NFIB RTN1 FXYD6 FAM167A PKD1 NUMA1 ENO2 HSP90AA1 MICAL1 PPM1G SHD NT5DC2 INA GNB1
SLC2A1 GLS2 ITGA7 UNC5B PGM1 COL4A2 ADAM15 MKI67 PDIA3 MTATP6P1 EIF4EBP2 DHCR24 ACOT7 AMH MT-ATP6 PCDH10 SBF1 ELAVL3 GTF2IP4 LAPTM4B ATRX GDI1 VGF NRCAM ZNF423
MLLT11 PCDH17 CALM1 DPYSL4 APLP2 METAP2 CACNG4 DYNC1H1 APLP1 NSMF PRRT4 FSCN1 EBF3 MAPK8IP3 NPRL3 CTSD GUK1 COL4A1 SLC8A3 YBX1 IGFBP3 USP22 DBH MARS1
